MED12 siRNA + E2 6 hrs GSE38252 mcf7:350
Homo sapiens, Enrichr library MCF7 Perturbations from GEO

Study: GSE38252
Set type: genes differentially expressed in MCF7 cells after a perturbation
Resource: http://www.ncbi.nlm.nih.gov/geo/

Up-regulated or higher (305):
NRIP1, ARMCX2, TGFBR2, HMGN4, ZNF529, TAF4B, NFXL1, TMT1A, TRPM7, NDUFAF2, SMPDL3A, DYNLT3, LAMC1, MYB, PROS1, IFNGR2, FAM86HP, CAP2, ENPP5, PRNP, ACAT1, SPATS2L, KRCC1, MYC, E2F5,
TGFA, AKR1C3, RSU1, TMEM245, RRAGD, MTHFD1L, RUSF1, TMED5, PALLD, TIPARP, NPC2, BEGAIN, HERC5, TMEM65, SRSF1, FAM86DP, PMAIP1, LRP10, TMCO1, RNU1-28P, PIGM, RGL1, AOPEP, PARP14, NOC3L,
FKBP1AP1, UBE2E1, SERP1, ELOVL2, DSG2, NRAS, ZNF680, SKIC3, TAP1, DKC1, S100A10, UBE2E2, SH3D19, BNIP3L, NABP1, RRS1, HOXC13, FAM149B1, YES1, DEPTOR, ZNF763, SLC16A6, SEMA3C, NKIRAS1, KLF4,
NME7, FABP5P3, RAPGEFL1, SRSF7, MMD, LOC100130452, FAM241A, ME1, DNAJC10, PRSS23, SLITRK6, RN7SK, LMO4, ANXA1, KIF21A, MORF4L2, SUCO, LINC00623, TAF15, RNU6-1, PAM, TSEN2, RDX, MSTO1, KBTBD8,
FJX1, SHISA2, RNU6ATAC, CKAP4, SPRED1, AASS, EDN1, GNB4, MFGE8, APOE, EFNB2, CDK6, PGCKA1, FERMT2, TMEM263, KICS2, FOXC1, THBS3, HIGD1A, GLA, TTC27, SLC16A1, TMEM59, PRMT3, NT5C2,
TUBB2A, NDUFA5, CYP4V2, LCP1, NUAK1, KLF6, SLC16A9, CMTR2, PUS7, SMARCA1, NPNT, RAPGEF2, DUXA, PKD2, GOLT1B, RNU6-15P, RRP15, ELAPOR1, TMEM123, SAMD9, CCN2, ELOVL5, CAMSAP2, PTGER4, EHBP1,
FABP5, SNORD3D, GCA, ALCAM, SELENOP, CAV1, HIF1A, GPNMB, SSPN, NR2F2, RAI14, ITCH-IT1, PIP4K2A, AIDA, CCNG1, SLC18B1, MTR, FNDC3A, EEIG2, FOS, NFKB1, BBX, SRPRB, MGST3, LYSMD2,
SGK3, STRADB, RAB31, TNFRSF21, RCN1, PJA2, MYO5A, TFAP2C, DNAAF2, PLOD2, BEX2, ELOVL4, PWP1, CCDC92, TYRP1, FYCO1, ZNF711, CA2, TTC33, ODC1, SLC26A2, PDGFC, RABAC1, NIFK, TSPAN6,
CCDC90B, NMD3, WASHC4, GRAMD2B, MBNL2, MLKL, BRI3, FAT1, COL5A1, ARMCX1, ID4, SNORD87, NMI, DENND11, MAP3K1, LPP, ARPC5, TMA16, KIAA0408, MLLT11, FBN2, RNASEH2B, SLC27A2, DPY19L1, MTDH,
ANKRD1, ZNF91, RNU4-2, WIPI1, PFKM, SNORD3A, AP1AR, ERRFI1, AGR2, REXO2, RNVU1-18, SNORA25, ARHGAP21, NEK6, CHSY1, DCAF13, BCAS1, GALNT4, S100A11, WDR12, RNF44, KTN1, DNAJC12, ZNG1F, RPIA,
ZNF462, IER3IP1, TSKU, GASK1B, POC1B, NOP58, SLC22A5, PLAGL1, MRPL15, SC5D, TBPL1, IRS1, ATAD1, CUEDC1, TSPAN3, ATP11B, LAMB1, RBM24, ZNF358, ZNF75A, SGCE, GALNT7, LYPD1, L3HYPDH, PLS3,
ILDR1, RNU1-3, CDV3, SH3BGRL, DEGS1, BLMH, TSLIG3A, IFIH1, PON2, OPTN, COL4A5, LYAR, TMSB4X, MYBL1, OVOL2, C1GALT1, LAPTM4A, UBE2Q2, HEY2, FAR2, OSBPL1A, RHOQ, RNU1-1, RNF149, UBL3,
WWP1, SLC39A8, SAP30, RNVU1-7, CYP1B1

Down-regulated or lower (295):
ABHD3, ACKR3, ACTR2, ADAM10, ADAP1, ADCY6, ADIPOR1, ADIRF, AGK, AHCY, AIF1L, AKIRIN2, AKT1, ALDH4A1, ANLN, AP2S1, APOD, APPBP2, APRT, ARHGEF16, ARL1, ARL2BP, ARL6IP1, ARPP19, ASCL1,
ASF1B, ATAD2, ATP2A3, ATP5MK, ATP6V1D, ATPSCKMT, AURKA, AVPI1, BAG3, BATF, BCAP31, BCAT2, BCL2L12, BLOC1S1, BSCL2, BUB1, BUD31, CAB39, CALM3, CANT1, CBX6, CCNF, CD24, CDC20, CDC45,
CDC50A, CDCA5, CDK1, CDK2AP1, CDT1, CENPA, CENPN, CERS2, CHAF1B, CKAP2L, CKS2, CLDN3, CLDN7, CLIC3, CLNS1A, CORO1A, COX14, CRABP2, CRB3, CTSH, CYB5A, CYBA, CYP1A1, DAZAP2, DCP2,
DCXR, DDIT4, DLGAP5, DNAJC8, DNAJC9, DUSP1, ECHS1, ECI1, EFHD1, EFNA1, EGR1, ELF3, ENO1, EPAS1, EPB41L5, ESPN, ESR1, ETFA, EVL, FAM107B, FBP1, FBXL18, FGD3, FNBP1, GATA3,
GDF15, GDPD3, GINS2, GLTP, GPI, GPR137B, GPX4, GRHL3, GRINA, GSE1, H1-0, H1-10, H19, H2AC20, H2AC25, H2AJ, H2AX, H2BC21, H2BC5, H3C7, H3C8, H4C11, H4C12, H4C14, H4C15,
HARS1, HDAC1, HES6, HMG20B, HMGN2, HNRNPA0, HSBP1, HSPA1A, HSPA1B, ID3, IDH2, IL1R1, IMPA2, INAFM1, INHBB, IQSEC1, IRF2BPL, IRX5, JPT1, KDM5B, KITLG, KRT8, KYNU, LAGE3, LITAF,
LMCD1, LOC113230, LSM14A, LXN, LYPD3, MAP4K2, METRN, MICU2, MISP, MRPL52, MSRB1, MSX2, MXD3, NELL2, NETO2, NEURL1B, NFKBIA, NHSL3, NINJ1, NME3, NME4, NRBP1, NSMF, NUSAP1, OSGIN2,
PABIR2, PACSIN1, PAFAH1B3, PARD6B, PBK, PCCB, PDXK, PFKFB4, PGD, PI4K2B, PIGU, PIN1, PMEL, PMM1, POLE4, POLR2G, PPP1R3C, PRC1, PREX1, PRIM2, PROM2, PRR14, PRR15L, PRRC1, PRSS22,
PSAP, PSMC3, PSRC1, PTTG1, PTTG3P, RAB11FIP1, RAB26, RAB2B, RAB5B, RAB7A, RAN, RAP2C, RASD1, RASSF7, REEP6, RHBDF1, RHOB, RIPPLY3, RNU5A-1, RPL22, RPL26L1, RPL27, RPS21, RPS24, RRM1,
RSRP1, RUSC1, RXRA, S100A16, SALL4, SAR1A, SCNN1A, SDHA, SDHAP2, SELENOF, SERPINA3, SGSM2, SH3BP4, SHPK, SLC11A2, SLC16A3, SLC25A1, SLC44A2, SLC66A3, SLK, SNHG9, SNIP1, SNRNP25, SPC25, SPCS1,
SPDEF, SPTSSA, SREBF1, STK39, STRA13, SULT2B1, SUMO3, SUZ12, TBC1D9, TBCB, TBL1X, TCF3, TEAD3, TECR, TFPT, TGFB3, TK1, TLE1, TM7SF2, TMEM106C, TMEM9B, TNFRSF11B, TOB1, TP53INP1, TPI1P2,
TRIB3, TRMT5, TSPO, TSPYL1, TTK, TUBB4B, TYMS, TYMSOS, UGDH, UPK2, VAMP5, WDR26, XPR1, YPEL3, ZHX3, ZMAT2, ZMIZ1, ZNF185, ZNF217, ZSWIM1
